# BRD-K85592362_-666_MCF7_24.0_h_10.0_um

Organism: Homo sapiens
Source: Harmonizome dataset LINCS L1000 CMAP Signatures of Differentially Expressed Genes for Small Molecules
Set type: small molecule perturbation
Association: gene-small molecule associations by differential expression of gene following small molecule perturbation
Measurement: gene expression by L1000 assay

Increased expression (9):
- CFD (complement factor D)
- FCGBP (Fc gamma binding protein)
- KRAS (KRas proto-oncogene, GTPase)
- KRT19 (keratin 19)
- MDFIC (MyoD family inhibitor domain containing)
- OLFM4 (olfactomedin 4)
- PLCL2 (phospholipase C like 2)
- PTGDS (prostaglandin D2 synthase)
- SPINK4 (serine peptidase inhibitor Kazal type 4)

Decreased expression (7):
1060P11.3, BASP1, CLIC4, MARCKS, RPS4Y1, SCD, TSPYL5
